Organism: Mus musculus
Source: Enrichr library HDSigDB Mouse 2021
Set type: gene signatures collected for Huntington's disease research
Resource: https://www.hdinhd.org/

Genes (723):
Abcb10, Abce1, Abi1, Acat2, Actn1, Actr6, Ado, Adprm, Aen, Aggf1, Agtpbp1, Ahctf1, Ahrr, Anapc16, Ank3, Ankrd12, Ankrd13a, Apold1, Arg2, Arhgap12, Arhgap15, Arhgap32, Arl6ip1, Armc1, Armcx2,
Asb1, Ascc1, Ascc3, Asf1a, Aspm, Asxl2, Atp2c1, Atp6v1g1, Auh, Aunip, Aurkb, Baz1a, Bccip, Bclaf1, Bicral, Bin2, Birc6, Bloc1s5, Bmi1, Bmpr2, Bmyc, Bnip2, Bnip3, Brd4, Brix1,
Brms1l, Bub1, Bub1b, Bzw2, C1qbp, Cabyr, Cand1, Capza1, Casd1, Cav3, Ccdc120, Ccdc59, Ccdc71, Ccnb1ip1, Ccnb2, Ccnd2, Ccnf, Ccng1, Cct4, Cct8, Cd28, Cd3e, Cd44, Cd47, Cd55,
Cd69, Cdc123, Cdc37l1, Cdc50b, Cdc7, Cdca2, Cdca8, Cdk1, Cdk12, Cdk2ap1rt, Cdkn3, Ceacam2, Cebpz, Cenpa, Cenpe, Cenpf, Cenpm, Cenpp, Cep135, Cep20, Cep290, Cep350, Cep55, Cfap47, Cggbp1,
Chd1, Chd7, Chek1, Cib2, Cit, Ckap2l, Clic6, Clns1a, Cmc2, Cnn3, Cnot1, Cobll1, Col6a3, Commd2, Commd8, Coq10b, Coxfa4, Cpne1, Cpne3, Cpsf6, Csnk1g3, Ctla4, Ctnnal1, Cul3, Cwc27,
Cyb5b, Cyp1a1, Cyp1a2, Cyp2u1, Cytip, Dact1, Dck, Dctpp1, Dcun1d1, Dcun1d5, Ddias, Ddx47, Dek, Dennd5b, Denr, Dis3l, Dkc1, Dlat, Dlgap5, Dlst, Dnajc14, Dock10, Dok4, Dpm1, Dscc1,
Dtl, Dtx1, Dus4l, Dusp12, Dusp4, Dusp8, Dyrk1a, E2f2, E2f5, Eaf2, Eapp, Ebf1, Ebf3, Ebna1bp2, Eef1e1, Efhb, Eif3i, Eif4a2, Eif4ebp2, Eif4g1, Eif4g2, Eif5a2, Elavl1, Elp2, Enoph1,
Enpp4, Erh, Etfdh, Etfrf1, Exo1, Exosc3, Exosc6, Exosc8, Extl2, F5, Fam117b, Fam13b, Fam216a, Fbxo33, Fbxo5, Fbxw7, Flnb, Foxj1, Foxj3, Foxo1, Frmd6, Fut8, Fxn, G3bp1, Gatad2b,
Gbp2b, Gcat, Gdi2, Gemin2, Ggnbp2, Gins2, Gipc1, Gldc, Glo1, Gmcl1, Gmnn, Gna13, Gnas, Gne, Gnl3, Gnpnat1, Golga7, Gorasp2, Gpn1, Gpr160, Gpr180, Gprasp3, Gpx7, Gramd1c, Grpel2,
Gspt1, Gtf2f1, Gtpbp4, Gtpbp8, Gypa, Gzmn, H2ax, H2az1, Hacd1, Hcfc1, Hddc2, Helq, Hes6, Hivep2, Hmgn1, Hmmr, Hnrnpr, Hoxb4, Hoxb7, Hsdl2, Hsf2, Hsp90aa1, Hspa14, Hspa8, Hspa9,
Hsph1, Htatsf1, Hyal3, Hyls1, Ifrd1, Il17d, Il2ra, Impa1, Ints10, Ints6, Ipcef1, Ipo4, Isyna1, Itch, Itgb1bp1, Itk, Itpr1, Jam3, Jazf1, Jchain, Kbtbd11, Kctd20, Khdrbs1, Kif11, Kif15,
Kif1a, Kif20a, Kif2a, Klf12, Klf2, Kpna3, Kyat3, L3mbtl3, Lactb2, Laptm4b, Larp1b, Lclat1, Lcn12, Lcor, Ldha, Ldlr, Lef1, Lemd3, Leprotl1, Lin9, Lins1, Lmbrd1, Lpin1, Lrrc1, Lrrfip1,
Lsm1, Lsm5, Ltv1, Lysmd2, Lztfl1, Mad2l1, Mal, Malsu1, Malt1, Map3k7, Map3k9, Map4, Map4k5, Mapk1, Marchf7, Mast4, Mat2b, Matr3, Mbnl1, Mcm4, Mcm6, Mcu, Mcub, Med12, Med4,
Melk, Metap2, Mettl5, Mettl9, Mex3c, Mff, Mfhas1, Mib1, Micu2, Mindy3, Mkln1, Mkrn2, Morc4, Mpc2, Mpzl2, Mrpl1, Mrpl11, Mrpl13, Mrpl21, Mrpl3, Mrpl32, Mrpl45, Mrpl50, Mrpl51, Mrpl57,
Mrpl58, Mrps10, Mrps21, Mrps28, Mrps30, Mrps33, Msh6, Msl3, Msn, Mthfd2, Myb, Mybl2, Mycbp2, Mycn, Myh10, Myl12b, Nabp2, Naca, Nae1, Nap1l1, Napsa, Ncapg, Ncbp2, Nck2, Ncoa3,
Ncoa4, Ncor2, Ndc1, Ndfip2, Ndufab1, Ndufaf5, Ndufb5, Ndufv2, Nek1, Net1, Neto2, Nfix, Nfkbia, Nfkbiz, Nin, Nip7, Nipa1, Nipsnap2, Nkrf, Noa1, Nol7, Nop56, Nop58, Nptx1, Nsrp1,
Nt5dc1, Nufip2, Nup155, Nup160, Nup205, Nup88, Nusap1, Ociad2, Oprd1, Orc3, Osbpl10, Osbpl8, Otud4, Oxr1, Pacsin3, Paics, Paip2, Palld, Pan3, Papola, Papolb, Parp1, Patj, Pcf11, Pcmt1,
Pcnp, Pdcd10, Pdcd4, Pdcd7, Pdgfrb, Pdhx, Pdik1l, Pds5b, Pgm2l1, Phf21a, Phip, Pigc, Pim1, Pkd2, Plekha1, Pmpcb, Pno1, Poc1b, Poglut1, Pole2, Pole3, Polq, Polr1b, Polr1f, Polr2b,
Polr2c, Pomp, Ppa1, Pphln1, Ppig, Ppihl, Ppp1cc, Ppp2r2b, Ppp4r3b, Prdm1, Prdm14, Prdm8, Prg4, Prim1, Prkca, Prkra, Prss23, Psat1, Psip1, Psma2, Psma3, Psma4, Psmd11, Psmd6, Psme1,
Psmg1, Ptbp3, Pten, Ptger4, Ptma, Ptprk, Pum3, Pura, Pus7, Pycr1, R3hdm1, Rab10, Rab2a, Rab2b, Rab38, Rab3gap1, Rad23b, Rad54l, Radx, Rap1b, Rapgef6, Rbm15, Rbm22, Rbm45, Rbmx,
Rbmxl1, Rcc1, Rcl1, Rdh10, Recql, Rfc5, Rictor, Rims4, Riox1, Rmi2, Rnaseh1, Rnf114, Rnf141, Rnf157, Rpa3, Rpap2, Rpl27a, Rpl34, Rplp1rt, Rpp40, Rps6ka3, Rps6kb1, Rpusd4, Rraga, Rrm1,
Rrp15, Rsad1, Rsbn1, Rsbn1l, Rsl24d1, Rsu1, Rtca, Rtraf, Ryk, S1pr1, Sapcd2, Scaf4, Scoc, Scyl2, Sdad1, Sde2, Sdk2, Sec62, Selenoh, Septin2, Septin7, Serbp1, Serpine2, Set, Setbp1,
Setd3, Sfmbt2, Sfpq, Sfxn1, Sgpp1, Ska1, Slain1, Slc1a5, Slc25a12, Slc25a36, Slc25a46, Slc35b3, Slc5a11, Slc5a3, Slc5a8, Slc7a1, Slk, Slmap, Sltm, Slx4ip, Smagp, Smarca2, Smarcc1, Smc3, Snrk,
Snrpc, Snx14, Snx16, Snx5, Sorbs1, Sp3, Sp4, Spata13, Spc25, Sptan1, Srebf2, Srpk1, Srsf3, Ss18l2, Ssb, Ssbp1, Ssbp2, Ssrp1, St8sia1, Stag2, Stap1, Stat1, Stil, Stip1, Stk17b,
Stk26, Stk39, Strap, Strbp, Sub1, Sugt1, Sumo3, Supv3l1, Suz12, Syncrip, Taf15, Taf5l, Tamm41, Taok1, Tatdn1, Tbc1d15, Tbpl1, Tcea3, Tcf3, Tdrd1, Tent4a, Tent4b, Tex30, Tfam, Tgfbr3,
Thap11, Thap12, Themis, Thoc1, Thrap3, Timd4, Timeless, Tk1, Tlk1, Tmem106c, Tmem154, Tmem183a, Tmem200a, Tmem237, Tmem59l, Tmem97, Tmie, Tmsb15a, Tmx2, Tnfrsf10b, Tnfrsf9, Tnfsf10, Tnpo1, Tomm20, Top2a,
Topbp1, Tpr, Tpx2, Tram1, Triap1, Trim37, Trim38, Trim44, Trip13, Trit1, Trmt10c, Trnt1, Tshz2, Tspan5, Ttc19, Ttc27, Ttk, Tubb2a, Tubb2b, Twnk, Tyms, Uba6, Ubap2, Ube2c, Ube2d3,
Ube2e1, Ube2g1, Ube2j1, Ube2n, Ube2t, Ubr5, Ubr7, Uchl5, Upf2, Uqcrh, Uri1, Usp1, Usp13, Usp14, Usp15, Usp47, Vangl2, Vbp1, Vcam1, Vcf1, Vcp, Vcpip1, Vdac2, Vezf1, Vma21,
Vrk1, Wac, Wbp4, Wdr82, Xpo1, Yeats4, Ypel5, Ywhab, Ywhaq, Zc3h8, Zc3hav1, Zcchc12, Zcchc7, Zdhhc23, Zfp37, Zhx1, Zmym2, Zmym4, Znhit3, Zwint, Zxdb, Zyg11b, Zzz3

Set: Genes Down-Regulated In HDACi-4b Treated PBMCs From Friedreich Ataxia Patients Vs Controls GSE30933
Study: GSE30933
